# MCF7 KW-2449 10UM 24H

Organism: Homo sapiens
Source: Enrichr library Sciplex Drug Perturbation Signatures 2025
Set type: genes differentially expressed after treatment with a drug or compound
Resource: https://jaspar.elixir.no/

Up-regulated or higher (500):
TEX14, SVIL, MPRIP, RACK1, MYH9, GPHRA, ANXA4, RPS5, SCAMP1, USP8, ZNF609, DYM, KDELR1, RMND1, GPBP1L1, CDK7, KCND3, ZBTB37, KIAA1549, CACNB2, IKBIP, SEPTIN9, DUSP16, PKIB, RPL28,
SLC25A24, COX6C, TFF1, KDM5B, ANKIB1, CD63, TBC1D9, VPS53, RPL37A, TENM3, BLTP1, WWP1, ETFA, KMT2C, KDELR2, ERBIN, PCBD2, STX16, LASP1, SPATA20, RPL30, CST3, LRCH3, MXD4, SMARCA4,
ZBTB38, RPRD1A, MYO5C, ARID2, ATP13A3, UCP2, APP, RPL31, DNAJB6, CREB3L1, DOCK5, JMJD1C, ARF4, YIPF4, PLCB1, PTPRN2, EXOC6B, SGCG, MGRN1, RPL18A, THADA, RHPN2, CADM1, SYT10, ATP6AP2,
MYO16, RERG, IGBP1, ABHD17C, MLXIP, ITFG2, ATP2A3, MAPK10, HECTD4, DNAJC2, TTC3, ANKRD17, PRKG1, HEATR5B, TUBD1, TIAM2, EAPP, DSTN, LCOR, RABGAP1L, GREB1, MBTD1, SEMA3B, IQCN, EEIG2,
UNC13B, NFX1, TRAF3, DCDC2, FAXDC2, MAP3K8, ATRX, ZKSCAN1, PICALM, ATP6V1G1, TBC1D5, CHPF, RPS9, KLF7, PTPRE, BICRAL, CHD6, TJP2, METTL2A, RGS6, TUFT1, MSI2, CRACDL, ALCAM, SNX2,
SYTL4, ACYP2, SLC25A13, HSCB, TLK2, FOXJ3, CLU, TPM4, STXBP4, ZBTB10, FXYD3, BCL2, NAV2, MYLIP, PDCD4, FAM13B, BCAS2, GPATCH2, RAB1A, NAV1, MARK4, CALCR, OVOL2, TOB1, PARD3,
CLASP2, NUFIP2, PPP1R12B, H2BC15, NPEPPS, TNRC6B, PAWR, TMOD3, MLPH, BABAM2, SIPA1L1, DNAAF9, WDR26, OBSL1, PPP2R2A, ATXN1, AOPEP, POGZ, SBF2, RPS11, USP15, FUT8, ADAMTS9, COPG1, ERC2,
ROCK2, ATOSA, CPE, PIK3C2A, TSPAN12, HP1BP3, MALRD1, SH3BP5, NOS1AP, LPGAT1, SETD2, DHCR7, EZR, TRPS1, SPTSSB, EPB41L1, LDLR, SNX14, PPP2R5C, DNM1, GNB1, NR3C1, SPINT2, CLASRP, SLC43A2,
IQANK1, POLR2A, MCCC2, TBC1D14, MAVS, ARRB1, BCKDHB, ESCO1, IRS2, WDR59, ASTN2, ZBTB4, CD59, NEDD9, GPR157, TMBIM6, GTF2IRD2B, LEMD3, DENND4C, PLEC, ESYT2, PDE10A, DCAF7, TMEM135, ECI1,
GLCCI1, APOLD1, OTUD7B, ATP8B1, WWTR1, RYK, TRAPPC9, AGAP1, FLNB, RPLP2, ERBB4, BRWD1, MED13, CD9, GCC2, SUMO2, RAB18, MTMR12, NRAS, TPM1, SNX6, CCNY, ATG13, SHANK2, COX19,
IST1, DNM2, HMGCS1, NFE2L1, XBP1, CDR2, LIMD1, NECTIN2, PHF20, PDLIM5, CD55, SENP5, RNF216, FGFR2, HRNR, SEC31A, RMND5B, GNPNAT1, SLC7A2, MAP3K2, CUX1, RAB10, EVL, RAPH1, ZFHX3,
RBPJ, GATAD2B, MUC16, KAT6A, ZC3H13, APPBP2, NFATC3, PFDN4, PREX1, ADNP, STK40, FRS2, P2RX4, WIPF1, GPR107, LSG1, ENSA, PPM1D, DST, SGMS1, FAM107B, PRKAR1B, RLF, ARSG, UBE2E1,
PBX1, BCAS1, LAPTM4A, USP43, LMNA, MAML3, SCFD1, MYOF, SGPP1, MAP7, HIVEP3, RPS15, DLG5, TCTN3, TAF4, RASSF8, GOLGA2, ALDH6A1, SIPA1L3, GOLPH3L, WDR70, ABL1, WSB1, ELP2, NR4A3,
RDX, BASP1, RPS18, FBXO28, URI1, MACROD2, CACNA1D, UBE2H, DSCAM, TAF1, OSBPL10, NFAT5, TIMP3, CSPP1, NUCB2, MRPL13, RERE, IMMP2L, ZBTB35, GRIK5, PTPRF, MVD, TOMM20, MED13L, TCF25,
ATP5MC2, NR4A2, TTC28, BSG, TFF3, BCOR, RHOBTB3, FOXP1, LARP4B, SRGAP1, SIL1, LSR, ATXN7, CSNK1A1, GRB2, FERMT2, GALNT11, YWHAZ, IDI1, TBL1XR1, PDE8A, DLGAP4, NT5C2, N4BP2L2, TTC17,
SLC19A2, ASCC1, FCHO2, EPB41L5, ANK3, ARL6IP1, BMPR1B, FNBP4, IBTK, RPL15, SON, PRKCH, CCDC170, HOMER2, ATF7IP, ZNF217, ZMYM5, CSDE1, TMEM167A, LARGE1, MARCHF7, RAPGEF1, FOXO3, RPL11, SLC39A6,
NUMA1, BLTP3A, SCAF11, PARN, MUC5B, TATDN1, EIF3E, CTBP2, DDAH1, ITPKC, ADAMTS19, LRP1B, SCARB2, IER3, CNOT2, PIEZO1, MMAB, EIF3H, MBTPS1, RPL32, COP1, C1QTNF6, PIP5K1A, SLC38A1, RAB11FIP1,
SLC26A2, BIRC6, CELSR2, RPL12, SEPTIN7, BAG1, CEP95, SLC24A1, PKN2, CNOT1, PJA2, KSR2, MGAT4A, ZSWIM6, ABL2, MAP4K3, NUMB, ERGIC1, MYADM, B4GALT1, SOS1, ELAPOR1, NEMF, PRPF3, EXOC4,
TMED10, PPP1R2, PRKAR1A, SPDEF, EXD3, SCD, ADAM10, PATJ, PDZD8, SARS2, FBXO11, PUM1, CDK13, CLIC4, DDX24, PPP1R12A, RPS27, UBA52, SFTPA2, RPL18, SEC24A, HERC4, SETD5, CYRIB, MYO1E,
NLK, CBFA2T2, ITGB5, PACS1, ASH1L, IGF1R, SERINC5, SIAH2, AFF4, CSNK1D, SPOPL, ACTR2, NCOR2, EIF2AK3, AP1G1, ACBD3, FNBP1, BRAF, CEMIP2, PSD3, TENT2, ICA1, GOLGB1, GLG1, ERC1

Down-regulated or lower (498):
SLAIN2, MAP3K1, PSMD6, STAT1, MPP2, KIF22, NRIP1, ANKLE2, PTPN11, ENO1, KTN1, NUP160, BRI3BP, H2AZ2, AP2S1, NRBP1, SHISA9, SFXN5, SMYD3, SEMA3C, SRSF4, TUBB, WWOX, MCM9, PSMD12,
NRG3, CXXC5, OAZ1, SCYL2, MACROD1, CAMSAP1, MAST4, INPP4B, HCFC1, ASF1B, TMTC2, UBTF, LOC112694756, SULF2, BARD1, PSME4, EZH2, PRRC2C, ARHGAP24, PRKCA, SNRPB, KIF1B, SLC24A3, HDHD3, EPRS1,
MTHFD1, MCM4, POTEF, HACD2, PPM1H, CELSR1, TESK2, ANXA2, ARTN, SCD5, PCDH7, MYBL2, SAMD1, BMP7, MCU, AMZ1, BRCA1, NTN1, PLXDC2, HSPA5, GPR137C, PLK2, TMEM131, THRB, NBEA,
NHS, HUWE1, NRCAM, GAPVD1, SLC25A25, DDOST, NCAPD2, SIDT1, FANCI, MCM6, MTHFD1L, ANP32B, HSPD1, ACTN1, RNF24, H3-3B, PTPRG, SLC38A12, COBLL1, FKBP5, SCARB1, SLC44A2, ZNF91, XRCC5, TPX2,
DYNC1H1, MCM10, RTN4, ZMYND11, AUTS2, ATP2A2, HNRNPH1, MBNL3, RAD21, ACBD6, ADGRV1, SRRM1, NPM1, PIK3R1, SLCO3A1, TMPO, IFI6, CASK, HERC2, HSP90AA1, KRT19, RPS12, DIAPH2, MUSK, CHST15,
CBX5, TMPRSS4, EEA1, HSPA8, MTSS1, NMRAL1, NALF1, UBE2D2, SPIRE1, MYO1B, LGALS3, MARCHF5, SYT1, TPBG, HNRNPAB, USP42, UVRAG, KCTD13, TARS1, ARHGEF28, ARFGEF3, COX4I1, CDK5RAP2, GSTM3, CCND1,
XRCC2, CTNNB1, PBX3, FKBP4, RBM3, DLGAP3, RBL1, TSPAN15, UNK, NDC1, SLC3A2, LRBA, FBXL18, CDCA4, RAPGEFL1, GMDS, IRF2BPL, DPH6, ANKRD11, PRIM2, H4C3, AAK1, TET2, TRIP11, GAN,
ASCC3, TANC2, GALNT6, RPL4, VCP, NEBL, GPRC5A, SLMAP, TSC22D1, SYNE2, CAMSAP2, FCHSD2, GTF2IRD1, CRTC3, GRHL2, GNB2, TOP2B, RAD51B, RAB11FIP3, MAP3K20, MICU1, MPZL1, HIPK2, PCNT, VPS72,
PSMD1, PLEKHA7, FKBP3, KMT2A, BRIP1, SETBP1, UBR4, USP1, TCF7L2, DAAM1, NUCKS1, GMPS, TMEM164, HAT1, CERS6, PLPP1, MKI67, GAPDH, PMEPA1, CPT1A, TUBA1B, ZC3H18, AREG, SMC3, IQGAP1,
HAX1, PCGF6, FMR1, DDHD1, SPATS2L, PHIP, EXT1, NPAS3, MAPK9, RAD18, CPA6, TRIM56, CLSPN, KRT18, HECW2, FANCA, DIP2B, HMGB1, TRERF1, LRPAP1, KRT80, PPM1G, PSMB5, EIF5AL1, APOD,
CC2D1A, ANKS1B, CENPK, PRKDC, PUS7, PSMB7, ARHGAP32, PRLR, BAZ1B, POLE, MCM7, EIF3B, LRP8, HNRNPA1, TPI1, VDAC1, ARID1A, LPCAT1, NCAPG2, ZMYM2, TRRAP, SOX4, ABCC5, MECOM, PSMD2,
GPC6, HSPB1, POLR1A, DEK, AGR2, NR2F2, PRR14L, DGKH, KMT5B, MLLT3, TMCC1, TPM3, PDIA3, UBL4A, BRPF3, NF1, HSPH1, CCSER1, STK39, SCCPDH, ATAD2, SYNCRIP, EIF2AK2, DIAPH1, PPM1L,
WDR20, PSMA5, EMCN, ABCA12, ADCY9, UGDH, NCAM2, HMCN1, TOM1L2, SERPINA2, TTC13, RBM47, PLXNA4, APEX1, PPM1E, PKM, JARID2, UBL3, ARHGAP26, MROH1, SYTL2, LRIF1, OAS3, ARHGAP44, LLGL2,
EIF4G1, MYBL1, SLC25A5, RCOR1, KPNB1, SPSB1, EIF3K, CA12, GNPTAB, USP9X, TMEM245, APBB2, ZNRF1, GNGT1, CTTN, TANK, PHACTR4, LTBP1, SRGAP2B, TAOK1, EPN2, RPS2, SMG1, PDXK, FAF1,
CHD7, PSMB1, MGMT, PFN1, CHD4, NECAB1, UGCG, RTN4RL1, TRIM28, RABL6, DDX17, TMEM18, FOXN3, EPHA4, NCOA3, CMSS1, PTPRK, DIAPH3, PARP1, CALM1, RRP1B, BBX, DNMT1, WDFY3, CENPP,
PHTF2, RITA1, NCKAP5, TMX1, PTPRJ, BZW2, XPR1, WDHD1, HSPA9, TTL, MECP2, CRYBG1, AK1, COL18A1, BAZ1A, TIAM1, PKMYT1, GSE1, HNRNPU, CTCF, PFKP, CALR, RPS29, HIF1A, G3BP1,
CFAP44, CDK4, IDH2, KRT8, FBXL17, NR6A1, ZFP64, DCBLD2, NCOA6, CHLSN, AFG2A, AGO3, MAGI3, CHD1L, KIF20B, REV3L, ULK4, DTNA, PTPN13, EMP2, XPOT, ADAM15, BRCA2, EIF1, FRMD5,
EHMT1, TGOLN2, STRBP, DNMBP, CTSD, RANBP17, CDV3, CCT3, CANX, TMSB4X, SPIDR, ZNF804B, TNFRSF12A, SLC9A1, CASP8AP2, GOLGA4, DYNC2I2, PHF14, SKA3, TRIM37, RSL1D1, KYNU, CIP2A, EDF1, BPTF,
RPL38, H2AZ1, MGAT5, KDM2A, DNA2, CACNG4, MREG, ACTN4, VAV3, RPLP1, SFMBT1, TMEM64, SLC25A2, CHRNA5, FBP1, XPO1, PPP2R5E, PABPC1, TFRC, WASL, CLSTN2, NBPF10, SET, SLC25A1, CERS4,
SACK1B, BCAS4, SKA2, TMTC3, KANK2, H2AX, ACTG1, FLNA, DDX6, USP32, SLC19A1, SLC1A5, ADCY1, CDK6, MED15, HELLS, FGF12, ADGRL1, CLTC, VMP1, CRABP2, TEX2, GULP1
